Yy1 KD mouse GSE31784 sample 1333
Mus musculus, Enrichr library Gene Perturbations from GEO

Study: GSE31784
Set type: genes differentially expressed after knockdown, knockout, mutation or overexpression of the named gene
Resource: http://www.ncbi.nlm.nih.gov/geo/

Up-regulated or higher (282):
2610524H06Rik, 4930528A17Rik, 5730408K05Rik, 9930014A18Rik, A530040E14Rik, Adgrg1, Aldh3b2, Alyreffm9, Ano9, Ap1m2, Arhgef15, Arhgef16, Arhgef5, Atg14, Atp11a, Atp5mg, Atxn7l2, AU015836, Bcl6b, C130073F10Rik, C1ql1, Camkv, Catsperg1, Cbr3, Ccn1,
Cd109, Cd24a, Cdcp1, Cep43, Cetn3, Chchd4, Cldn7, Clic1, Clip3, Clk3, Clk4, Cmtr2, Cpsf2, Crabp1, Crabp2, Ctxn1, Cyb5d2, Ddx19b, Ddx47, Derl3, Dgat2, Dis3l, Dlg4, Dmac2, Dnaaf3,
Dnajc8, Dohh, Dppa3, Dpysl5, Dyrk1b, Efna5, Eif1ad7, Eif2s3y, Elavl3, Elf3, Esrp1, Evc, Fam185a, Fat2, Fbxo36, Fbxo38, Fndc3c1, Fos, Fsd1, Gabrp, Gadd45g, Galnt3, Gatm, Get3, Gm6787,
Gngt2, Gpat2, Gpha2, Gpn1, Gpx2, Gramd1a, Gstm3, Gsto1, H19, H1f2, H2ac6, H3c15, HPVC-PS, Ica1, Idh1, Isca2, Jmjd6, Jun, Kcnk6, Kitl, Krt18, Krtap1-5, Krtap9-20, Lad1, Lratd2,
Lrit2, Lrrc41, Lsm3, Luc7l3, Lxn, Ly6g6c, Lypd6, Lyset, Magec2, Map6, Mapk13, Mboat1, Mcoln3, Mef2d, Mex3b, Mir340, Mir675, Mirlet7d, Morf4l2, Mospd3, Mrps18a, Mrps27, Mtx1, Muc1, Muc17,
Mycl, Naa20, Naip5, Nes, Nkx2-9, Nnat, Nr4a1, Nt5c1a, Or10a3b, Or1aa2, Or4k42, Or5b109, Or5k3, Or8k20, Pagr1a, Patj, Pcolce, Pex39, Pfdn1, Pkp2, Pla2g4a, Plac8, Plk5, Pou2f3, Ppp2r2c,
Prkra, Prr19, Prss8, Psors1c2, Pus7l, Qrsl1, Rab34, Rap2c, Rasgrp1, Rbm12b2, Rcc1l, Rhd, Rmrp, Rnu12, Rnu1b6, Rnu2-10, Rny1, Rny3, Rpl13a, Rundc3a, Rusc1, S100a6, Scarna17, Scd1, Sdf4,
Sec14l4, Serpinb6c, Serpine1, Sfn, Sh3rf2, Slc16a13, Slc50a1, Smad3, Smpdl3b, Smyd5, Snhg17, Snora16a, Snora24, Snora2b, Snora3, Snora31, Snora33, Snora34, Snora41, Snora44, Snora61, Snora62, Snora73a, Snora73b, Snora74a,
Snora7a, Snord104, Snord115, Snord116, Snord118, Snord15a, Snord15b, Snord32a, Snord33, Snord35a, Snord35b, Snord38a, Snord3a, Snord3b4, Snord47, Snord49b, Snord52, Snord53, Snord68, Snord73b, Snord87, Snx13, Spns1, St14, Stk26,
Stx3, Sumf1, Suv39h1, Sv2c, Sva, Syde2, Syt11, Taf1a, Tagap1, Tasor2, Tc2n, Tes, Tex11, Tex18, Tgm1, Thap1, Thbs3, Tle6, Tmc8, Tmem101, Tmem109, Tmem38b, Tmem54, Tmem94, Tmprss13,
Tnfsf9, Tns4, Tomm40l, Trim30d, Trim44, Trit1, Trmt1, Tsc1, Ttll6, Tuba3b, Tubb3, Uba1y, Unc119b, Urm1, Usp17la, Usp17lb, Utp20, Vamp8, Vaultrc5, Vps11, Vps50, Wdr18, Wnt7b, Zbtb8os, Zdhhc23,
Zdhhc8, Zfp382, Zfp442, Zfp9, Zfy1, Zranb2, Zswim8

Down-regulated or lower (318):
4930519F16Rik, 9530091C08Rik, Abcb1a, Abcc2, Acot2, Acot6, Acss1, Acss2, Actr3b, Actr5, Adat2, Adgrd1, Adhfe1, Ahsg, AI464131, AK129341, Ak8, Akap9, Akr1e1, Aoah, Apip, Apod, Apol7c, App, Aqp11,
Arnt2, Arxes1, Arxes2, Atf5, Atraid, Atxn7l1, AW209491, AY036118, BC002189, BC067074, Bicd1, Bloc1s2, Bmi1, Bmp4, Bphl, Btbd1, C77370, Ca6, Calhm5, Calml4, Caps2, Cc2d2a, Cdh9, Celsr1, Cep350,
Cfap418, Cfap68, Cfap77, Chga, Chmp1b2, Chn1, Chrna5, Cirbp, CLCA4, Clcn5, Cldn17, Clk1, Clybl, Cmbl, Coa8, Commd10, Coq4, Cox20, Cradd, Creg1, Crisp1, Cryl1, Crym, Ct45a, Cybb,
Dcstamp, Ddah1, Ddr2, Decr1, Dera, Dhdh, Dmrta1, Dnaaf9, Dnajb13, Dnajc15, Dnajc22, Dnajc5g, Dtd2, Ebf1, Echs1, Ehd3, Eif4g3, Epas1, Etv1, F8, F830001A07Rik, Fam234b, Fbxo47, Fcer2a, Fign,
Fkrp, Fyco1, Gab3, Gadd45a, Galc, Gdap1l1, Gde1, Ginm1, Gm1322, Gpatch1, Gphn, Gpr155, Gpx8, Grik4, Grk3, Gtsf1, Gucy1a2, Gusb, Gvin1, H2-K1, H2-Q5, H2-T13, Hebp1, Ifngr2, Il17b,
Ina, Isoc1, Itga1, Jam3, Kcnma1, Kctd1, Kdelr3, Kidins220, Knstrn, Krtap24-1, Krtcap2, Lce3b, Lck, Lgals3, Lipo1, Lmf1, Ly6a, Lyplal1, Macroh2a2, Map7d3, Med16, Mettl3, Miga1, Mindy2, Mir297b,
Mir301, Mir323, Mir370, Mir377, Mir380, Mir485, Mir540, Morc4, Morn4, Mrpl23, Mrps28, Mtmr1, Mtmr10, Mypn, Naaladl2, Nap1l2, Nbea, Ncam1, Nckap1l, Ncoa1, Ndufaf3, Ndufb11, Ndufb9, Ndufc1, Nme3,
Nova1, Nr0b1, Nt5dc1, Nudt17, Onecut2, Ooep, Optn, Or10g3, Or14a260, Or4c12, Or51ac3, Or5w22, Or7e166, Otx2, Pabpn1l, Pccb, Pcif1, Pclo, Pcsk1, Phf19, Phkb, Phyh, Phykpl, Pi4ka, Pigu,
Pla1a, Pla2g1b, Pla2g2e, Plaat3, Plcb4, Plce1, Plet1, Polb, Pole2, Polr1h, Polr1has, Porcn, Ppt1, Prex2, Prkaa1, Prkca, Prkcb, Pkd2, Prl2c5, Prmt8, Prss41, Prss50, Ptbp2, Qtrt1, Rars2,
Rbks, Reck, Rims2, Ripply1, Rln3, Rmnd5b, Rpp21, Rpp38, Rps27rt, Sar1b, Sbf2, Sec24d, Septin1, Setbp1, Aig1, Sfmbt2, Sgcb, Sgsm2, Shld1, Slc18a1, Slc27a2, Slc28a1, Smdt1, Smim8, Snrpn,
Sntb1, Sobp, Sohlh2, Sorcs2, Spa17, Spata24, Spin4, Spmip7, Spock2, Spryd4, Sqstm1, Srgn, Sri, St6galnac3, Steap1, Stfa1, Strip1, Syndig1, Tarm1, Tas2r135, Tbc1d19, Tcf7l2, Tcp11l1, Teddm1b, Ten1,
Tex26, Thap2, Tmem128, Tmem220, TMEM28, Tnfrsf22, Tpk1, Try10, Tspan6, Ube2ql1, Unc13b, Usp11, Usp25, Usp31, Vim, Vmn1r75, Vps41, Vsig2, Wdr64, Wfdc10, Wls, Xpa, Yy1, Zc3h6, Zcchc3,
Zdhhc2, Zdhhc4, Zeb1, Zfp110, Zfp229, Zfp280c, Zfp369, Zfp36l1, Zfp37, Zfp39, Zfp518b, Zfp827, Zfp882, Zfp949, Zhx1, Zic2, Zic3, Zswim5
